BRD-A25337146_-666_A375_6.0_h_10.0_um
Homo sapiens, Harmonizome dataset LINCS L1000 CMAP Signatures of Differentially Expressed Genes for Small Molecules

Set type: small molecule perturbation
Association: gene-small molecule associations by differential expression of gene following small molecule perturbation
Measurement: gene expression by L1000 assay

Increased expression (109):
- DNAJB4 (DnaJ heat shock protein family (Hsp40) member B4)
- HMOX1 (heme oxygenase 1)
- ARHGEF2 (Rho/Rac guanine nucleotide exchange factor 2)
- MT1F (metallothionein 1F)
- GAB2 (GRB2 associated binding protein 2)
- IER5 (immediate early response 5)
- HSPH1 (heat shock protein family H (Hsp110) member 1)
- DEPP1 (DEPP autophagy regulator 1)
- NAMPT (nicotinamide phosphoribosyltransferase)
- PELI1 (pellino E3 ubiquitin protein ligase 1)
- SPRED2 (sprouty related EVH1 domain containing 2)
- HSPA6 (heat shock protein family A (Hsp70) member 6)
- PPP1R15A (protein phosphatase 1 regulatory subunit 15A)
- JUND (JunD proto-oncogene, AP-1 transcription factor subunit)
- COBL (cordon-bleu WH2 repeat protein)
- RETREG1 (reticulophagy regulator 1)
- DDIT3 (DNA damage inducible transcript 3)
- OPN3 (opsin 3)
- TUFT1 (tuftelin 1)
- TFF3 (trefoil factor 3)
- RNMT (RNA guanine-7 methyltransferase)
- S100A8 (S100 calcium binding protein A8)
- KLF6 (KLF transcription factor 6)
- ENPP2 (ectonucleotide pyrophosphatase/phosphodiesterase 2)
- NFIL3 (nuclear factor, interleukin 3 regulated)
- TLCD3A (TLC domain containing 3A)
- KLF2 (KLF transcription factor 2)
- CRYAB (crystallin alpha B)
- FHL2 (four and a half LIM domains 2)
- EGR1 (early growth response 1)
- CEBPB (CCAAT enhancer binding protein beta)
- BAX (BCL2 associated X, apoptosis regulator)
- CHI3L2 (chitinase 3 like 2)
- ME1 (malic enzyme 1)
- ABLIM1 (actin binding LIM protein 1)
- MT1E (metallothionein 1E)
- NRGN (neurogranin)
- KLF4 (KLF transcription factor 4)
- KDM3A (lysine demethylase 3A)
- RHOB (ras homolog family member B)
- ADM (adrenomedullin)
- GADD45A (growth arrest and DNA damage inducible alpha)
- PMAIP1 (phorbol-12-myristate-13-acetate-induced protein 1)
- SFN (stratifin)
- ATF3 (activating transcription factor 3)
- TRIB3 (tribbles pseudokinase 3)
- TSPAN13 (tetraspanin 13)
- MT1M (metallothionein 1M)
- LIMCH1 (LIM and calponin homology domains 1)
- ETS1 (ETS proto-oncogene 1, transcription factor)
- S100A7 (S100 calcium binding protein A7)
- MMP1 (matrix metallopeptidase 1)
- S100A9 (S100 calcium binding protein A9)
- XBP1 (X-box binding protein 1)
- DNAJB9 (DnaJ heat shock protein family (Hsp40) member B9)
- SOCS3 (suppressor of cytokine signaling 3)
- IL32 (interleukin 32)
- CDK5R1 (cyclin dependent kinase 5 regulatory subunit 1)
- MYC (MYC proto-oncogene, bHLH transcription factor)
- CACYBP (calcyclin binding protein)
- MSX1 (msh homeobox 1)
- JUNB (JunB proto-oncogene, AP-1 transcription factor subunit)
- SH3YL1 (SH3 and SYLF domain containing 1)
- FOSL2 (FOS like 2, AP-1 transcription factor subunit)
- KCNJ15 (potassium inwardly rectifying channel subfamily J member 15)
- KCNK1 (potassium two pore domain channel subfamily K member 1)
- SPP1 (secreted phosphoprotein 1)
- TRIB1 (tribbles pseudokinase 1)
- P4HA2 (prolyl 4-hydroxylase subunit alpha 2)
- DUSP2 (dual specificity phosphatase 2)
- NUDT9 (nudix hydrolase 9)
- 1060P11.3
- S100A2 (S100 calcium binding protein A2)
- BHLHE40 (basic helix-loop-helix family member e40)
- NEFM (neurofilament medium chain)
- SLC2A3 (solute carrier family 2 member 3)
- GDF15 (growth differentiation factor 15)
- SOD2 (superoxide dismutase 2)
- DUSP1 (dual specificity phosphatase 1)
- KRT17 (keratin 17)
- CDC42BPA (CDC42 binding protein kinase alpha)
- BAG3 (BAG cochaperone 3)
- HLA-DQA1 (major histocompatibility complex, class II, DQ alpha 1)
- CHIC2 (cysteine rich hydrophobic domain 2)
- CLIC4 (CLIC family member 4)
- DUSP5 (dual specificity phosphatase 5)
- NEFL (neurofilament light chain)
- DIO2 (iodothyronine deiodinase 2)
- FRY (FRY microtubule binding protein)
- DDIT4 (DNA damage inducible transcript 4)
- PTPRM (protein tyrosine phosphatase receptor type M)
- MT1HL1 (metallothionein 1H like 1)
- MBOAT7 (membrane bound acylglycerophosphatidylinositol O-acyltransferase MBOAT7)
- JUN (Jun proto-oncogene, AP-1 transcription factor subunit)
- SCGB2A2 (secretoglobin family 2A member 2)
- MT1G (metallothionein 1G)
- ARID5B (AT-rich interaction domain 5B)
- CXCL8 (C-X-C motif chemokine ligand 8)
- GADD45B (growth arrest and DNA damage inducible beta)
- DNAJB1 (DnaJ heat shock protein family (Hsp40) member B1)
- ZFP36 (ZFP36 zinc finger CCCH-type)
- NEAT1 (nuclear paraspeckle assembly transcript 1)
- KRT14 (keratin 14)
- CDKN1A (cyclin dependent kinase inhibitor 1A)
- DNAJB2 (DnaJ heat shock protein family (Hsp40) member B2)
- RGS2 (regulator of G protein signaling 2)
- SERPINH1 (serpin family H member 1)
- LDLR (low density lipoprotein receptor)
- MUC5B (mucin 5B, oligomeric mucus/gel-forming)

Decreased expression (36):
- EVI2B (ecotropic viral integration site 2B)
- IGFBP5 (insulin like growth factor binding protein 5)
- MDK (midkine)
- IER3 (immediate early response 3)
- TOP2A (DNA topoisomerase II alpha)
- COL1A2 (collagen type I alpha 2 chain)
- DPYSL3 (dihydropyrimidinase like 3)
- CCNA2 (cyclin A2)
- SUV39H1 (SUV39H1 histone lysine methyltransferase)
- NT5DC2 (5'-nucleotidase domain containing 2)
- RRM2 (ribonucleotide reductase regulatory subunit M2)
- NUSAP1 (nucleolar and spindle associated protein 1)
- TFPI2 (tissue factor pathway inhibitor 2)
- CCNF (cyclin F)
- MAGEA3 (MAGE family member A3)
- CCL5 (C-C motif chemokine ligand 5)
- ITGA4 (integrin subunit alpha 4)
- FLRT2 (fibronectin leucine rich transmembrane protein 2)
- COASY (Coenzyme A synthase)
- RBM3 (RNA binding motif protein 3)
- COL13A1 (collagen type XIII alpha 1 chain)
- KIF18B (kinesin family member 18B)
- LYPD1 (LY6/PLAUR domain containing 1)
- CXCL9 (C-X-C motif chemokine ligand 9)
- CFI (complement factor I)
- CAV1 (caveolin 1)
- PTGS1 (prostaglandin-endoperoxide synthase 1)
- VDAC1 (voltage dependent anion channel 1)
- ERAP2 (endoplasmic reticulum aminopeptidase 2)
- RRS1 (regulator of ribosome synthesis 1)
- ALOX5 (arachidonate 5-lipoxygenase)
- AURKA (aurora kinase A)
- MAGEA6 (MAGE family member A6)
- PYGB (glycogen phosphorylase B)
- ADIRF (adipogenesis regulatory factor)
- APOBEC3G (apolipoprotein B mRNA editing enzyme catalytic subunit 3G)
